# Beta-Estradiol-150 mg/kg in Corn Oil-Rat-Kidney-5d

Organism: Rattus norvegicus
Source: Enrichr library DrugMatrix
Set type: genes differentially expressed in rat or human cells and tissues after a compound
Resource: https://ntp.niehs.nih.gov/drugmatrix/

Up-regulated or higher (275):
Actl6a, LOC120102456, Cwc27, Snrnp27, Psma6, L3hypdh, Txnip, Nfe2l2, Cubn, Acta2, Lhpp, C10h5orf15, Nqo1, Nup214, Zfp36l1, Rbpms2, Glul, Arl2bp, Serping1, Nop53, Pax8, Odc1, Ube2b, Anxa5, Cisd1,
Tmem50b, Sptlc1, Psma4, Serp1, Alg5, Wdr1, Xpo7, S100a16, Ipmk, Ppp2ca, Ctsl, Palm2akap2, Fam120a, Srd5a1, Sub1, Kat2b, Entpd4, Hexa, Thada, Anp32e, Gadd45a, Gng13, Tmem134, Mif, Rps15,
Sfr1, Crym, Slc34a2, Rps8, Srrm2, Timm10, Acaa2, Septin4, Galnt2, Parl, Slc17a5, Ndrg1, Akr1b15, Tnfsf13, Fgl2, Psmd5, Psph, Ces1c, Glyatl2, Zfand6, Gdf15, Ppp2cb, Kctd6, Tmem135, Spp1,
Polg2, Perp, Bckdhb, Snn, Use1, Secisbp2l, Lyplal1, Mrps35, Cops4, Plau, Washc3, Glmp, Hmgn3, Rps3a, Faap20, Dnpep, Rexo2, Rnaset2, Fndc3a, Manba, Esd, Trim27, Cdr2, Tmem147, Napa,
Prelid1, Gnptg, Ankrd10, Slc3a1, Son, Plpp3, Rps20, Ezr, Hao2, Rpl32, Pyroxd2, Hspbap1, Plet1, Uso1, Wfdc2, Dis3l, Bud31, Nid2, Rab11a, Rps11, Fah, Clta, Tspan8, Rheb, Tle2,
Vegfa, Trappc2, Phb2, Sec11a, Cdc50a, Hbs1l, Serpina10, Ssr2, Fdft1, Ugp2, Gnmt, Sypl1, Arpin, Hspa4, Ammecr1l, Mrpl15, Akr1c14, Ciao2b, Tor1b, Gstp1, Irak2, Ift172, Gldc, Hsd11b2, Lamtor2,
Ostf1, Slc66a2, Npm1, Strip1, Bdh2, Plpbp, Slc49a4, Hnrnpk, Areg, Wbp2, Slc30a9, Itm2c, Tcp1, Kmt5a, Mpnd, Slc7a12, Cryab, Glb1, Rps19, Spcs3, Cipc, Atp5f1a, Btbd2, Net1, Akr7a3,
Rps6, Sostdc1, Ccdc126, Atp5f1c, Adh1c, Pcbp1, Oplah, Gpm6a, Swi5, Cd74, Wls, Acss2, Psmd6, Cltrn, Rbm8a, Slc7a7, Fahd2a, Arl1, Cd63, Tst, Adamts1, Crot, Ldhd, Rpsa, Anapc11,
Rdh10, Ctsf, UGT1A6, Pcbp4, Map4k3, Serf2, Eef1b2, Amacr, Acsl4, Iah1, Tbca, Prpsap2, C18h18orf32, Mtmr6, Sephs2, Lrpap1, Ddit4l, Psme3ip1, Apcs, Pdia3, Ctsh, Bnip3l, Gfpt2, Naxd, Psmb3,
Ca2, Psma5, Derl1, Lman1, RT1-Da, Eif3g, Slc22a18, Lrp2, Psmd3, Adhfe1, Vwf, RT1-DMb, Slc4a4, Rybp, Erlin1, Paqr6, Dync1li2, Atp1b1, Smagp, Nomo1, Rpl10a, Tspan3, Psmd4, Acp5, Slc40a1,
Itpa, Smtnl2, Sumf2, Fads1, F3, Rnf128, Selenbp1, Uhrf2, JDP1, G6pc1, Tmem256, Selenof, Osgin1, Pnrc1, Tsen34, Alad, Psat1, Ip6k1, Enpep, Galnt11, Tnfrsf9, Eif5, Cib1, Nob1, Rraga

Down-regulated or lower (325):
Cdo1 Pbld1 Bzw1 Gsta2 Micos10 Vdac2 Mrpl16 Mgp Vps29 Fhl1 Mgll Stat3 Prdx2 Acat1 Sparc Snx3 Dlat Slc25a3 Scnm1 Hspa8 Tff3 Pum2 Dram2 Slc27a2 Acads
Popdc2 Bri3 Gatm Slc19a1 Chmp5 Rrp7a Ghdc Mrps25 Ppfia4 Txn1 Csad Atp1b3 Tmed2 Tfam Ppp1cc Anpep Prdx1 Atp5mc1 Ube2j2 Gc Eif4g2 Ephx2 Ugdh Nit2 Ppp4r3a
Cfl1 Sert1 Fbp1 Psme1 Decr1 Inmt Papss2 Kiaa1191 Tubb4b Taldo1 Dcxr Dstn Gstt3 Atp5f1d Hmga2 Rhoc Apoe Rhoa Slc22a12 Rnf5 Apoo Snx5 Akr1b1 Cisd3 Pcolce
Csrp1 Snw1 Echdc2 Fxyd2 Fmo1 Pabir1 Ndufb8 Ahcy Gdi2 Hipk1 Tacr1 Atp5mc2 Lamp1 Uqcrc2 Macrod1 Cndp1 Gucy1b2 Hadh Smad5 Bsg Herpud1 Dpp4 Pth2r Rarres2 Mdh2
Ldha Stard10 Smpd1 Canx Eci3 Pecr Slco1a1 Prph Capn15 Crtap Cycs Tceal9 Rpl6 Prkra Atp5mc3 Col4a1 Mbd3 Hadhb Acsm2 Lamtor1 Prlr Stmn1 Cp Fmo3 Gsta3
Mrps5 RGD1564906 Kgd4 Ethe1 Khk Cyb5a Dao Pxmp4 Dmgdh Cela1 Gfm1 PTHR1 Aadat Ivd Gclc Gpx3 Mccc1 H1f0 Uap1l1 Slc25a30 Calb1 Bckdk Hnmt Sephs1 Scp2
Folr1 Umod Sdhd Inhbe Pttg1ip Araf Hoga1 Hspe1 Vps51 Cldn3 Agxt2 Mtch2 Tmlhe G0s2 Ndufb5 Chd1l Acsl3 Hprt1 Cmbl Slc22a2 Sdhb Hdac6 Fuom Igsf11 Bkgd
Uqcrh Dpys Mpc1 Rnls Tnc Ctbp1 Espn Atp5po LOC690109 Atp5pb Ldhal1 Acaa1b Gamt Defb1 Tmem51 Fth1 Sar1b Ibsp Selenop Fbln5 Pdk2 Nlgn2 Atp6v0e2 Nipsnap1 Furin
Cox7b Rbp1 Atp5mf Trim28 Aspg Sod2 Dek Spp2 Slc38a2 Psmd2 Fos Zfp354a Kifc1 Slc22a5 Fkbp5 Abhd14b S100a1 Pklr Bbs2 Sod1 Pnp Adora3 Acadm Ldhb Snx6
Nme2 Ppp1r1b Akr1a1 Csde1 Pah Acadvl Wsb2 Acox1 Hpn Idh3g Myh9 Anxa1 Ren Msmo1 Ubqln1 Tns1 Grhpr Sult1c2a Chpt1 Nlrp6 Dusp7 Mcee Tagln2 Lactb2 Acy1
Glod5 Ccn2 Thnsl2 Hrg Acadl Prxl2b Dars1 Slco1a8 Macroh2a1 Cstb LOC100125365 Pccb Echs1 Rdh16 Ankrd37 Fh Mmp2 Ndufa5 Tcea3 Prkar2a Ywhah Cd302 Ndfip1 Pgk1 Scoc
Rpl23 Col18a1 Ivns1abp Pdcd7 Coa5 Cxcl12 Kcna2 Ncbp1 Mcrip2 Fn3k Tpcn1 LOC103690178 Nat8f3 Rida Sptbn1 Slc37a4 Slc22a1 Ctdsp1 Zfp36l2 Egf Nnt Pgam1 Flna Ehhadh Fem1b
Tpt1 P4hb Cpeb4 Dio1 Msrb1 Urod Tuba1b Prodh2 Immt Rab29 Slc25a10 Cmpk1 Comt Id2 LOC302085 Haao Sesn1 Il33 Cox19 Krt7 Mgat4b Mrps16 Sms Suclg1 Golga7
